# Profiling Wildtype Ext1 Embryonic GSE144025 1

Organism: Homo sapiens
Source: Enrichr library RNAseq Automatic GEO Signatures Human
Set type: genes differentially expressed between conditions of a GEO RNA-seq study

Up-regulated or higher (250):
ABCC9, AC012512.1, ACOXL, ACP2, ACSL4, ACTC1, ACTRT3, ADAMTS16, ADRA2A, AKIRIN1, ANGPT1, ARHGAP42, ARRDC3, ASB9, ATP8A2, ATP9A, AXIN2, B3GALT1, B3GNT2, BCL2L11, BCLAF1, BEND3, BMP4, BNC2, BUB1,
C19orf33, C1orf21, C6orf141, CACHD1, CACNG4, CALHM5, CCDC177, CCDC87, CCNP, CDK6, CDX4, CEBPZOS, CEMIP2, CENPBD1P, CMKLR2, COL12A1, COL7A1, CRYL1, CUZD1, CXCL5, CYBC1, DAZL, DCLK1, DCX, DDR2,
DEPP1, DHRS3, DKK3, DLL1, DMXL2, DPYSL3, ECEL1P1, EFR3A, EGLN3, EIF5, ELAC1, ENPP2, ERBB2, ETS2, EZH2, FAM111B, FAT4, FERMT1, FEZF1, FGF1, FGFR2, FHL1, FMO4, FOXO1, FOXO4,
FRAT2, GADD45G, GDF11, GJA1, GLB1L3, GNPTAB, GPC4, GPR137B, GRHL3, GRK1, GRTP1, H1-2, H2AC6, H4C15, HCN1, HEXIM1, HMGB3, HNRNPM, HS3ST5, HTR1D, ID1, IDO1, IRAK1BP1, IRX2, IRX2-DT,
JADE2, KCNN2, KLKB1, LCMT2, LCP1, LGR4, LIN7A, LITAF, LRIG1, LRRTM3, LUZP2, MAP10, MAP1A, MED14, MEGF10, MET, MIR1915HG, MMP24, MPPED2, MRPL1, MX1, MYB, MYO10, MYO1E, MYO5C,
NAA40, NCOA5, NLRP2, NPTX1, NR3C1, NRK, OTX2, PCDH7, PCDHA6, PCDHGB5, PDPK1, PDPN, PEG3, PF4, PHACTR2, PIGM, PIM2, PIMREG, PIWIL2, PKP3, PLCL2, PLEKHG4B, PLPP1, PLPP3, POLR3H,
POU3F4, PRDM14, PRICKLE1, PRMT6, PTBP2, PTCH1, RAB11FIP1P1, RAB6B, RABGAP1L, RAD51C, RALGAPA2, RASGRF2, RBM12, RBM14, RBMXL1, RFLNA, RHBDL3, RNF212, RRM2, RWDD2B, SALL3, SALL4, SAMHD1, SCG2, SCNN1G,
SEC14L4, SEMA3D, SEMA6D, SERPINB4, SERPINB9, SGK1, SLC35A2, SLC38A5, SLC6A8, SMARCA2, SMOC2, SNTB1, SOX15, SOX21, SRSF2, SRSF6, ST8SIA3, STC1, SUSD5, SYNDIG1, SYPL2, SYT10, SYT6, TACR1, TBCC,
TEK, TENT5B, TERF1, TEX261, TFE3, TFEB, THBS2, THUMPD3, TIMP2, TLK2, TM4SF18, TMEM64, TMPRSS2, TNFRSF11A, TNFSF11, TNS3, TOE1, TP53BP1, TRAK2, TRIM2, TRIM54, TRPC6, TTLL7, TUBB3, TYW3,
UBBP4, UBE2G1, UHRF1, USP9X, UTP14A, VCAN, VGLL3, VIM, VIPR2, VPS18, VRTN, ZFP3, ZFP36L2, ZHX1, ZIC3, ZNF229, ZNF252P, ZNF283, ZNF311, ZNF502, ZNF572, ZNF613, ZNF880, ZSCAN5A, ZWINT

Down-regulated or lower (250):
AC027612.6, ADCY2, ADGRG3, ADORA2B, ADSS1, AF186192.5, AFAP1L1, AGAP3, AMOT, AMOTL1, ANXA3, AOC2, AOC3, APCDD1, APLN, ARC, ARHGAP29, ARHGEF15, BBS9, BCLAF3, BST2, BTG2, C17orf107, CADM1, CAMK2D,
CAPN2, CAT, CCBE1, CCDC152, CCL2, CCN2, CCND2, CD200, CDC42EP3, CDK5RAP1, CDKN1A, CHMP1B2P, CLDN11, CMKLR1, COASY, COL4A6, COL6A3, CORO2A, CPSF1P1, CR1L, CTCFL, CTD-2561J22.3, CTDSPL, CTSK, CYP1B1,
CYP4F22, CYRIA, DACT1, DEF6, DENND2D, DGKK, DLG2, DMD, DPH6, DSC3, DUSP5, DUSP6, ECHDC3, EDA2R, EHBP1L1, EIF2S2, ELK4, EMX1, ENC1, ENDOD1, EPHA2, ERRFI1, ETV4, ETV5, EXT1,
FAM110C, FAM169A, FAR2P2, FBN2, FBXO36, FGF13, FGF9, GADD45A, GADD45B, GDF15, GJA4, GJA5, GLS2, GLTP, GNA14, GOLGA6A, GOLGA6D, GPC6, GRAMD2A, GUSBP5, GXYLT1P3, HCLS1, HLA-DQB1, HLA-E, HMG20A,
HMX2, ICAM1, IER3, IER5, IFITM1, IL13RA1, IL17RD, INPP5D, IRAK4, ISLR2, ITPKB, JAK1, JAKMIP2, JCAD, KAT7, KCNC4, KCNJ2, KLF9, KRT18, LAMB1, LINC02693, LIPA, LMO3, LRATD1, LRRC55,
MAFF, MASP1, MCTS2, MID1, MIR9-1HG, MMP17, MMRN2, MVP, MXRA7, N4BP3, NANOG, NBPF9, NFE2L3, NGFR, NHSL2, NKX3-2, NPTX2, NR1I2, NSMCE1, NUDT16L2P, OBSCN, ONECUT1, OPRD1, OVGP1, PADI2,
PADI3, PCDH10, PDGFA, PDGFB, PDGFRB, PHKA2, PIEZO2, PLEKHO2, PLK2, PLK3, PNMA2, POLH, PPFIBP1, PPFIBP2, PRKCH, PTBP3, PTPRB, PUS7L, QNG1, RAB17, RAB25, RAB37, RAI1, RAPGEF3, RASAL3,
RIPOR2, RIPPLY3, RND3, RP11-114H24.2, RP11-686D22.7, RPL23AP53, RPL23AP82, RRP7BP, RTL5, SCN4B, SEPTIN5, SERTM2, SESN2, SHISA2, SHROOM3, SHROOM4, SIPA1L2, SLA, SLC12A4, SLC1A3, SLC25A37, SLC2A1, SLC2A3, SLIT2, SMS,
SORL1, SOX4, SPRY1, SPRY2, SPRY4, SPTSSB, SSPN, ST6GAL1, STARD8, STC2, SULF1, SV2B, SYNDIG1L, TACR3, TBC1D8, TCAF1, TCL1B, TENM1, TGFBR2, THY1, TMEM229B, TNFRSF10C, TNFRSF10D, TNRC6C, TPD52L1,
TRANK1, TRIM9, TSPAN11, TTLL3, TUBE1, TXNRD2, UBASH3B, USP3, VASH2, VSNL1, ZBTB5, ZC3H6, ZMAT3, ZNF100, ZNF280C, ZNF280D, ZNF333, ZNF439, ZNF516, ZNF518B, ZNF585B, ZNF717, ZNF726, ZNF8, ZP3

Study: GSE144025
